LJP005 MCF10A 24H-tozasertib-10
Homo sapiens, Enrichr library LINCS L1000 Chem Pert

Set type: genes differentially expressed after treatment with a drug or compound
Resource: https://clue.io/

Up-regulated or higher (82):
- PTN (pleiotrophin)
- KRT8 (keratin 8)
- GDF15 (growth differentiation factor 15)
- PRODH (proline dehydrogenase 1)
- NAV2 (neuron navigator 2)
- SFRP4 (secreted frizzled related protein 4)
- ADGRG1 (adhesion G protein-coupled receptor G1)
- CDH1 (cadherin 1)
- PTPN13 (protein tyrosine phosphatase non-receptor type 13)
- TRIM22 (tripartite motif containing 22)
- CFD (complement factor D)
- FOXN3 (forkhead box N3)
- PEG10 (paternally expressed 10)
- NXN (nucleoredoxin)
- TP53I3 (tumor protein p53 inducible protein 3)
- SCNN1A (sodium channel epithelial 1 subunit alpha)
- C3 (complement C3)
- PDGFRL (platelet derived growth factor receptor like)
- OSBPL10 (oxysterol binding protein like 10)
- IRS2 (insulin receptor substrate 2)
- TFAP2C (transcription factor AP-2 gamma)
- VAMP8 (vesicle associated membrane protein 8)
- SERPINF1 (serpin family F member 1)
- PTGDS (prostaglandin D2 synthase)
- IRF7 (interferon regulatory factor 7)
- SELENBP1 (selenium binding protein 1)
- SCGB2A1 (secretoglobin family 2A member 1)
- AHNAK2 (AHNAK nucleoprotein 2)
- ANOS1 (anosmin 1)
- TXNIP (thioredoxin interacting protein)
- SYNE2 (spectrin repeat containing nuclear envelope protein 2)
- FTH1 (ferritin heavy chain 1)
- CDKN1C (cyclin dependent kinase inhibitor 1C)
- LXN (latexin)
- RAB25 (RAB25, member RAS oncogene family)
- TMT1A (thiol methyltransferase 1A)
- PRDX2 (peroxiredoxin 2)
- LDOC1 (LDOC1 regulator of NFKB signaling)
- THBS2 (thrombospondin 2)
- NFIL3 (nuclear factor, interleukin 3 regulated)
- ISG15 (ISG15 ubiquitin like modifier)
- OAS1 (2'-5'-oligoadenylate synthetase 1)
- TFF1 (trefoil factor 1)
- RARRES1 (retinoic acid receptor responder 1)
- IFIT3 (interferon induced protein with tetratricopeptide repeats 3)
- IGL (immunoglobulin lambda locus)
- CAPN1 (calpain 1)
- SH3BGRL (SH3 domain binding glutamate rich protein like)
- NOTCH1 (notch receptor 1)
- SERPINB9 (serpin family B member 9)
- TKT (transketolase)
- EFEMP1 (EGF-like fibulin extracellular matrix protein 1)
- MFAP5 (microfibril associated protein 5)
- TSC22D3 (TSC22 domain family member 3)
- AQP3 (aquaporin 3 (Gill blood group))
- CTSK (cathepsin K)
- FBLN1 (fibulin 1)
- LITAF (lipopolysaccharide induced TNF factor)
- MAN2B1 (mannosidase alpha class 2B member 1)
- CRABP2 (cellular retinoic acid binding protein 2)
- GATA3 (GATA binding protein 3)
- IFI27 (interferon alpha inducible protein 27)
- GJA1 (gap junction protein alpha 1)
- RPL31 (ribosomal protein L31)
- BASP1 (brain abundant membrane attached signal protein 1)
- IFI6 (interferon alpha inducible protein 6)
- IFITM1 (interferon induced transmembrane protein 1)
- RBPMS (RNA binding protein, mRNA processing factor)
- OLFM1 (olfactomedin 1)
- EEF1A2 (eukaryotic translation elongation factor 1 alpha 2)
- CRABP1 (cellular retinoic acid binding protein 1)
- CXCL10 (C-X-C motif chemokine ligand 10)
- GBP2 (guanylate binding protein 2)
- TRAPPC6A (trafficking protein particle complex subunit 6A)
- TBC1D16 (TBC1 domain family member 16)
- KRT15 (keratin 15)
- EPS8L2 (EPS8 signaling adaptor L2)
- ACTG2 (actin gamma 2, smooth muscle)
- CLDN10 (claudin 10)
- AGR2 (anterior gradient 2, protein disulphide isomerase family member)
- PLAC8 (placenta associated 8)
- PPFIBP2 (PPFIB scaffold protein 2)

Down-regulated or lower (45):
- GLIPR1 (GLI pathogenesis related 1)
- TRA2B (transformer 2 beta homolog)
- MAMLD1 (mastermind like domain containing 1)
- IL1R1 (interleukin 1 receptor type 1)
- PIH1D1 (PIH1 domain containing 1)
- UBE2N (ubiquitin conjugating enzyme E2 N)
- ACTN1 (actinin alpha 1)
- ALDH1A2 (aldehyde dehydrogenase 1 family member A2)
- SRSF1 (serine and arginine rich splicing factor 1)
- FJX1 (four-jointed box kinase 1)
- ANXA3 (annexin A3)
- ZDHHC6 (zDHHC palmitoyltransferase 6)
- BMP2 (bone morphogenetic protein 2)
- SLC20A1 (solute carrier family 20 member 1)
- BHLHE41 (basic helix-loop-helix family member e41)
- LCN2 (lipocalin 2)
- CDC25A (cell division cycle 25A)
- TGFA (transforming growth factor alpha)
- ALDH8A1 (aldehyde dehydrogenase 8 family member A1)
- DRC9 (dynein regulatory complex subunit 9)
- CYP2E1 (cytochrome P450 family 2 subfamily E member 1)
- EIF5 (eukaryotic translation initiation factor 5)
- RPA3 (replication protein A3)
- ZBTB18 (zinc finger and BTB domain containing 18)
- CDH2 (cadherin 2)
- IL6ST (interleukin 6 cytokine family signal transducer)
- NIBAN1 (niban apoptosis regulator 1)
- SCML1 (Scm polycomb group protein like 1)
- PPP1R3C (protein phosphatase 1 regulatory subunit 3C)
- RAE1 (ribonucleic acid export 1)
- HMGA2 (high mobility group AT-hook 2)
- YWHAE (tyrosine 3-monooxygenase/tryptophan 5-monooxygenase activation protein epsilon)
- PHLDA1 (pleckstrin homology like domain family A member 1)
- SF1 (splicing factor 1)
- CDC45 (cell division cycle 45)
- WWTR1 (WW domain containing transcription regulator 1)
- H4C3 (H4 clustered histone 3)
- COL6A2 (collagen type VI alpha 2 chain)
- SPRY2 (sprouty RTK signaling antagonist 2)
- HACD3 (3-hydroxyacyl-CoA dehydratase 3)
- FOS (Fos proto-oncogene, AP-1 transcription factor subunit)
- HGF (hepatocyte growth factor)
- GATM (glycine amidinotransferase)
- HS3ST3A1 (heparan sulfate-glucosamine 3-sulfotransferase 3A1)
- FAR2 (fatty acyl-CoA reductase 2)
